# CHEK2 knockdown 96h HEPG2

Organism: Homo sapiens
Source: Enrichr library L1000 Kinase and GPCR Perturbations
Set type: genes differentially expressed after knockdown, knockout, mutation or overexpression of the named gene
Resource: https://clue.io/

Up-regulated or higher (300):
AAK1, ACIN1, ACOX3, ADAM22, ADAM3A, ADGB, ADGRB3, AGAP2, AKAP6, AKAP7, ALPP, ALX4, APOOL, ARHGAP28, ASMT, ATN1, ATP2B3, ATXN7L3B, AURKC, B3GALT1, BACE2, BET1L, BEX1, BLTP1, BMAL2,
BPESC1, BRSK2, BTN2A1, C19orf73, C2CD3, CADPS, CBLN1, CCDC144A, CCDC82, CDC7, CEP135, CEP162, CFAP44, CFAP68, CFAP69, CFAP74, CHRNB3, CHRNB4, CNOT3, CNOT4, COX10, CRACDL, CREB1, CTNND2, CUL5,
CUZD1, CXCL2, CYRIB, CZIB, DAB1, DDR1-DT, DLD, DLG2, DLST, DMC1, DNAH9, DOCK3, DOCK6, DOK2, DOT1L, DPF3, DTX3, EBF2, EDA, EFNA5, ELOA2, FAM114A2, FAM204A, FAM20B, FAT2,
FLT4, FOXD3, FSTL4, FZD9, GDPD5, GNAT1, GNB1L, GNL3LP1, GPC5, GPR135, GPR63, GRIP1, GRM1, GRM7, H1-5, H2AC18, H2BC17, H2BC21, H3-4, H3C8, HCN4, HCRTR1, HDGFL3, HES2, HEXA-AS1,
HINFP, HMHB1, HNRNPA3P1, HOOK2, HOXC8, HS3ST3B1, HUWE1, HYAL4, IFNA2, IFNA5, IFT25, IFT38, IKZF1, IKZF2, IKZF3, IMPG2, INSL6, INTS13, INTS3, IRF2BP1, ISOC1, KCNIP1, KCNK1, KIF18A, KIT,
KL, KLHL12, KNTC1, KRT35, L3MBTL1, LGR5, LIG1, LINC00588, LOC100127886, LOC100130741, LOC100505960, LOC100507284, LOC1720, LOC257152, LOC399904, LOC441204, LOC729164, LPAR4, LRRN2, LRRTM4, MADD, MAGED2, MAGIX, MAPK11, MARK2,
MAU2, MBTD1, MCF2, MGC13053, MLLT1, MLNR, MNX1, MRPL22, MRPL46, MRTFA, MSH3, MUSK, NACA2, NAG18, NAP1L2, NEUROD2, NEUROD4, NEUROG1, NEUROG3, NFKB2, NPAT, NPRL3, NRIP2, NRXN1, NRXN2,
NUDT7, NXF2, NXPH4, OR10H1, OR7C1, OR7E19P, ORC4, PAPOLB, PBOV1, PCDH11X, PCDH8, PCDHA2, PCDHB1, PCDHB8, PCDHGA1, PCDHGA11, PDE12, PFDN4, PHF24, PHF3, PITX3, PKD2L2, PKNOX1, PLCH1, POU1F1,
POU3F3, POU4F3, PPFIA3, PPIAL4A, PPY2P, PRKN, PYY2, RAB11FIP2, RAB30, RAP1A, RAPGEF3, RBM26, RBMXL2, RBMY2FP, RFPL1, RFX1, RFXAP, RGS6, RIMS2, RIPK1, RPE65, RTEL1, SCN11A, SCN1B, SCN2B,
SETBP1, SIK2, SIRT4, SKAP1, SLC12A3, SLC16A7, SLC1A4, SLC4A10, SLC6A13, SLC7A10, SLC7A4, SLITRK3, SMARCA1, SNTG2, SPATA1, SPO11, SPRY4, SRC, SREK1IP1, ST3GAL5, ST7, ST8SIA3, ST8SIA5, STAT6, STRN4,
STXBP5L, SULT1E1, SUMO4, TADA2A, TAFAZZIN, TAS2R8, TBCE, TBR1, TBX1, TEX12, THAP9, TNFRSF25, TNFSF18, TNKS, TNNI3K, TNPO3, TNR, TP53I11, TPR, TRIM46, TRMT44, TRMT9B, TRPC3, TRPC5, TSBP1,
TTYH1, TUBB1, TXNL4B, UPF3A, USH2A, VHL, VPS50, WIF1, WNT3, WSCD2, WWP2, ZFP2, ZKSCAN5, ZNF214, ZNF324, ZNF33B, ZNF362, ZNF391, ZNF419, ZNF471, ZNF613, ZNF614, ZNF780B, ZNF821, ZPBP

Down-regulated or lower (300):
ABCD4 ACADVL ADAMTS13 ADAMTS2 ADRA1A ALKBH1 AMMECR1 ANKLE2 ANXA7 AOC4P AP2M1 APAF1 APBB1 APC2 AQP6 ARR3 ARVCF ASB1 ASCC2 ATP11A ATP6V0A2 ATP8B2 B4GALT3 BACH2 BCAP29
BCAT1 BCKDHB BCL9 BEST1 BORCS6 BRS3 C13ORF41 C1QTNF3 C9orf78 CACFD1 CALCB CAMK2N1 CAPN11 CCDC106 CCDC57 CD22 CD28 CDC14A CDKL5 CEP131 CFDP1 CHRNB2 CHST11 CLCN1 CLDN11
CLDN9 CLPP CLTB COMMD4 CPN1 CRHR2 CRYGC CSF2 CYP20A1 DAG1 DCAF10 DDX47 DEFB126 DICER1 EEF1A1 EGLN1 EIF3B ENTPD2 ESPN EVC EXD3 EXOSC2 EXOSC7 F2RL3 FABP2
FAM149B1 FAM186A FASTKD2 FCN2 FGF18 FMO1 FOXP3 FPR1 FSHR FUT5 GDF15 GLG1 GMEB2 GNAS GPAA1 GPR107 GPR143 GSPT1 GTPBP1 HAND2 HAUS5 HCN2 HCRT HDHD3 HEYL
HFE HNF1A HOXB3 HSPH1 HTR5A HUNK HYI IKZF5 INSRR ITGB1 ITPK1 JAK3 JMJD6 KAT8 KCNC2 KCNH4 KIF1C KLHL18 KLK14 KRT18 KRT3 KRT84 KRTAP5-9 KSR1 LAMA1
LEPROTL1 LHCGR LILRA3 LILRB3 LINC02249 LMTK1 LMTK2 LOC79999 LONRF3 LSM12 MACF1 MACROH2A1 MAG MAGEC3 MAP1LC3C MAP2K2 MAP6D1 MAPK8IP3 MARS1 MED13L MGAT5 MIR622 MLL4 MLYCD MOGAT2
MT1X MT2A MTHFR MTMR4 NAA80 NCOR2 NDUFA9 NEU2 NKX2-8 NME1 NOL4 NOX3 NUDT13 NUP188 NUP214 OCLM OPRL1 OSM OXA1L P2RX2 PAGR1 PCDHB11 PDIA2 PER1 PES1
PEX26 PFKFB4 PFN1 PHOX2A PIK3R4 PLAAT2 PLXNC1 POLR1E POMGNT1 PPP2R3C PRAMEF12 PRCP PRPF38B PSMD12 PSMD2 PTPN1 PTPN3 PTPRR PTPRS PURG QTGAL RAB40C RABIF RACK1 RDH8
RECQL4 RECQL5 REXO4 RFNG RGR RMDN3 RNF138 ROBO4 RPA4 RPL12 RPL13A RPL23AP53 RPL30 RPL31 RPL41 RPL7A RPLP0 RPS10 RPS12 RPS13 RPS18 RPS19 RPS23 RPS24 RPSA
SDF2L1 SFT2D2 SGCD SGK2 SLC15A1 SLC25A16 SLC38A12 SLC38A2 SLC61A1 SLC9A5 SMAD9 SNAPC5 SOS2 SPAG11A SPAG7 SPEF1 SPG21 SRSF10 ST3GAL4 STAG2 STAT2 STK25 STOML1 STUB1 STX4
STYK1 SVIL SYNGR3 SZRD1 TBCD TBX10 TBX4 TBXAS1 TCP10L3 TDRD3 TERF2IP THAP1 THAP11 TIE1 TJP3 TLE6 TLX1 TMCC2 TMEM238L TNFRSF21 TNK2 TOLLIP TOR1A TPSG1 TRAK1
TRBV10-2 TSPO2 TSR3 TUBGCP5 TYW1 TYW2 UBAC1 UNC13A UNC5C USP19 VIPR2 VSTM4 VWA7 WASHC3 WDR37 XCR1 XPOT ZBTB25 ZBTB7A ZC3H13 ZCCHC14 ZFYVE26 ZNF408 ZSWIM8 ZZEF1
